Organism: Homo sapiens
Source: BioGRID ORCS
Library: DDR targeted library (Elledge, 2019) (CRISPRn, knockout, Cas9)
Format: Pool, positive and negative selection
Genes scored: 357
Analysis: MAGeCK-MLE/EdgeR
Hit criterion: Score.4 (FDR) < 0.01
Study: Mengwasser KE (2019), PMID 30686591

Hits (59):
- POLQ (DNA polymerase theta): Beta Score -1.03
- NIPBL (NIPBL cohesin loading factor): Beta Score -0.767
- CLSPN (claspin): Beta Score -0.431
- MMS19 (MMS19 cytosolic iron-sulfur assembly component): Beta Score -0.416
- NHEJ1 (non-homologous end joining factor 1): Beta Score -0.386
- FEN1 (flap structure-specific endonuclease 1): Beta Score -0.329
- RNF168 (ring finger protein 168): Beta Score -0.299
- APEX2 (apurinic/apyrimidinic endodeoxyribonuclease 2): Beta Score -0.209
- POLK (DNA polymerase kappa): Beta Score -0.0605
- HDAC2 (histone deacetylase 2): Beta Score -0.041
- DCLRE1C (DNA cross-link repair 1C): Beta Score -0.0371
- PARP1 (poly(ADP-ribose) polymerase 1): Beta Score -0.0323
- KMT2A (lysine methyltransferase 2A): Beta Score -0.000423
- EWSR1 (EWS RNA binding protein 1): Beta Score 0.0875
- XRCC1 (X-ray repair cross complementing 1): Beta Score 0.0959
- MMS22L (MMS22 like, DNA repair protein): Beta Score 0.112
- BRIP1 (BRCA1 interacting DNA helicase 1): Beta Score 0.13
- MSH2 (mutS homolog 2): Beta Score 0.137
- RBBP7 (RB binding protein 7, chromatin remodeling factor): Beta Score 0.244
- UBE2A (ubiquitin conjugating enzyme E2 A): Beta Score 0.29
- ERCC6 (ERCC excision repair 6, chromatin remodeling factor): Beta Score 0.315
- CHD4 (chromodomain helicase DNA binding protein 4): Beta Score 0.327
- MKI67 (marker of proliferation Ki-67): Beta Score 0.373
- GTF2H5 (general transcription factor IIH subunit 5): Beta Score 0.389
- RHNO1 (RAD9-HUS1-RAD1 interacting nuclear orphan 1): Beta Score 0.397
- PARP2 (poly(ADP-ribose) polymerase 2): Beta Score 0.397
- MDM2 (MDM2 proto-oncogene): Beta Score 0.406
- EP300 (EP300 lysine acetyltransferase): Beta Score 0.411
- SMC1A (structural maintenance of chromosomes 1A): Beta Score 0.475
- RPRD2 (regulation of nuclear pre-mRNA domain containing 2): Beta Score 0.605
- LMO7 (LIM domain 7): Beta Score 0.625
- PIAS1 (protein inhibitor of activated STAT 1): Beta Score 0.645
- ORC6 (origin recognition complex subunit 6): Beta Score 0.699
- H2AX (H2A.X variant histone): Beta Score 0.715
- APEX1 (apurinic/apyrimidinic endodeoxyribonuclease 1): Beta Score 0.724
- INIP (INTS3 and NABP interacting protein): Beta Score 0.782
- NASP (nuclear autoantigenic sperm protein): Beta Score 0.864
- KAT7 (lysine acetyltransferase 7): Beta Score 1
- RAD1 (RAD1 checkpoint DNA exonuclease): Beta Score 1.01
- MTA1 (metastasis associated 1): Beta Score 1.06
- MTA2 (metastasis associated 1 family member 2): Beta Score 1.09
- UCHL5 (ubiquitin C-terminal hydrolase L5): Beta Score 1.11
- GTF2H4 (general transcription factor IIH subunit 4): Beta Score 1.16
- RBM14 (RNA binding motif protein 14): Beta Score 1.2
- PHF14 (PHD finger protein 14): Beta Score 1.31
- SAE1 (SUMO1 activating enzyme subunit 1): Beta Score 1.41
- RAD17 (RAD17 checkpoint clamp loader component): Beta Score 1.45
- FANCE (FA complementation group E): Beta Score 1.53
- ACIN1 (apoptotic chromatin condensation inducer 1): Beta Score 1.69
- ZSWIM7 (zinc finger SWIM-type containing 7): Beta Score 1.69
- HELQ (helicase, POLQ like): Beta Score 1.72
- RPA3 (replication protein A3): Beta Score 1.73
- RAD51 (RAD51 recombinase): Beta Score 2.33
- RAD51C (RAD51 paralog C): Beta Score 2.54
- XRCC2 (X-ray repair cross complementing 2): Beta Score 2.58
- FAAP24 (FA core complex associated protein 24): Beta Score 2.74
- XRCC3 (X-ray repair cross complementing 3): Beta Score 2.77
- RAD51D (RAD51 paralog D): Beta Score 3.1
- BRCA2 (BRCA2 DNA repair associated): Beta Score 3.28

Screen: Cell-essential and growth restrictive genes in a BRCA2 mutant in DLD-1, Mutation: BRCA2 (ETG675) KO
Hit genes with a negative score are synthetic lethal with BRCA2. Hit genes with a positive score suppress the growth defects seen in a BRCA2 mutant.
Cells: DLD-1 (Colonic Adenocarcinoma Cell Line)
Setup: Timecourse, 12 Doublings, Mutation: BRCA2 (ETG675) KO
Phenotype: cell proliferation
